Screen: Cell-essential genes in KYSE-410
Species: Homo sapiens
Database: BioGRID ORCS
Description: Genes with a Scaled Bayesian Factor (BF) greater than 0 were identified as fitness genes (hits) for this cell line in this CRISPR screen. The modified BAGEL analysis computed gene-level BFs by the sgRNAs by averaging them instead of summing them. A 5% FDR threshold was used.
Cells: KYSE-410 (Esophageal Squamous Cell Carcinoma Cell Line)
Setup: Timecourse, 14 Days
Phenotype: cell proliferation
Library: Human CRISPR Library v.1.1 (CRISPRn, knockout, Cas9)
Format: Pool, negative selection
Genes scored: 17995
Analysis: BAGEL
Hit criterion: Score.1 (Bayes Factor) > 0.0
Study: Behan FM (2019), PMID 30971826

Hits (1770):
NPIPA5, LCE1E, WDR77, POLR2K, MDN1, SBDS, SNRNP27, RPL7A, RPL7, EIF3F, UXT, LSM3, FAM86B1, TSLIG1, PRMT1, RPP38, FDPS, CTDP1, RPL36, TUBGCP4, IMP4, GUK1, RPL19, GRB2, TCP1,
UBTF, RPS18, NUP85, LYRM4, SUPT5H, PAK1IP1, COPB2, CDC16, DNAJC9, SKIC8, NUP88, TAFAZZIN, DDX49, NAA50, DDX47, H3C13, NAA15, EEF2, NCBP1, PCBP1, NAT10, TAF1C, PRC1, ACTB, DDX54,
GTF2E1, RBMX, RRN3, FBXO5, CCT8, PLK1, GTPBP4, ERH, UTP6, RPL3, SACM1L, WDR75, PRELID3B, RGPD2, MIEN1, MAK16, H2BC3, RPL32, SS18L2, ALG2, PRPF31, ESPL1, EFTUD2, ERCC2, SF3B3,
RPL11, EIF3A, POLR3B, RACK1, MARS1, RPS16, SRSF2, POLR3A, NELFCD, POLR2F, ANAPC10, CIAO3, ERCC3, SNUPN, RPS15, PAFAH1B1, INTS9, EIF6, RPL24, PSMA1, DDX56, PSMG4, SOD1, ABCE1, GTF2A2,
LTO1, RPL36A, GMPPB, COPS2, SOD2, RAD17, NOP56, PCID2, TBCB, NUP160, NOP16, URB2, GSPT1, SEC13, CLP1, COPB1, CCNK, ATP6V1A, CRNKL1, PSMC3, WDR18, ACTR10, RPL10A, PKMYT1, HSPA9,
CARS1, DARS1, LSM2, INTS11, PSMA5, POLR2D, DKC1, CNOT3, UTP15, PRPF4, SPC25, PSMB4, EIF3B, XRCC6, NIFK, DNM2, EIF4E, IPO11, VCP, POLR2C, RTF2, UTP18, UBR4, SPOUT1, BIRC6,
RPS21, PSMD6, ABCB7, RRM1, NOP58, KAT8, CCT6A, CDK7, SRP19, YRDC, YARS1, WEE1, WDR43, WDR33, WDR1, UBL5, UBE2I, UBA52, POLR1F, TUBG1, TUBB, TOP2A, TIMM13, THOC2, TBL3,
SRP54, SPC24, SNRPG, SNRPF, SNRPE, SNRPD3, SNRPD1, SNRPA1, SMU1, SF3B5, SF3B2, SF3B6, SF1, SEC61A1, SARS1, RUVBL2, RPSA, RPS8, RPS7, RPS4X, RPS3, RPS28, RPS23, RPS20, RPS15A,
RPS14, RPS12, RPS11, RPL8, RPL6, RPL5, RPL37A, RPL34, RPL31, RPL30, RPL27A, RPL26, RPL23, RPL21, RPL18A, RPL17, RPL15, RPL13, RPL12, RPA3, RHEB, RGPD6, RCC1, RAN, RAD51,
QARS1, PUF60, PSMB6, PSMB3, PSMA6, PSMA2, PRPF38A, PRPF19, PRELID1, PPWD1, PPIL2, POLR2G, POLR2E, POLR2B, POLR2A, POLD1, PMPCB, PHB2, PHB1, PCNA, NUTF2, SNU13, NEDD8, NCBP2, NARS1,
MED11, MAD2L1, LSM5, KIF23, KIF11, IMP3, IARS1, HMGCS1, H2BC15, H2BC7, HEATR1, GPN2, GGPS1, FAU, ERBB2, EIF4A3, EIF1AX, EEF1A1, DTL, DHDDS, DBR1, DAD1, CSE1L, CRKL, CPSF3,
CKAP5, CFL1, CDK1, CDC37, CDC27, CCT3, BIRC5, BCL2L2-PABPN1, BANF1, AURKB, ATP6V0D1, ATP6V0C, ARL2, ARIH1, RPS19, DTYMK, SRSF1, SCD, RPP25L, SAP30BP, EIF4A1, SF3A3, GINS1, ALG1L1P, RBBP4,
SNRPB2, MED6, SMC1A, MCM3AP, RPP21, UBE2M, TOP3A, BUB3, ATP6V1C1, UTP4, VPS25, RPL23A, RPS13, BCAS2, RAD51C, TRMT112, MPHOSPH10, MFAP1, CENPM, PSMA7, HSPE1, RFC5, RPLP2, ORC6, POP5,
RRS1, EXOSC9, INCENP, USP39, PSMA3, NUBP1, ZBTB35, GNL3, FIP1L1, LAS1L, AP2S1, DHX9, SYMPK, TICRR, ARCN1, DHFR, MCM7, LSM7, DYNLRB1, GTF2E2, LUC7L3, ARFRP1, DNTTIP2, UPF2, ARMC7,
RIOK1, ELOC, ECD, CCNA2, CDC7, RCL1, RPA2, CSNK1A1, U2AF1, ATP6V1B2, VPS28, FARSB, SUPT16H, SIN3A, DDX21, ZPR1, SSU72, DHX15, SNRNP35, ANAPC1, HAUS3, PSMD11, SF3B4, ATP6V0E1, RPS5,
MED4, PNO1, RPF2, CENPK, NSL1, DDX39B, RBM25, SRSF3, PDCD11, GMPS, CINP, DDX20, NOL10, TRIAP1, POLR1B, CCND1, MED31, DYNC1I2, PAM16, METAP1, CDC23, PRPF40A, GINS2, SNAPC3, HAUS5,
DDB1, CCNC, COPS5, IGBP1, MED18, PPP4C, PSMB5, RSL24D1, VARS1, TSR2, PSMC6, AARS1, HARS1, TRNT1, EIF3D, FOXK1, RBBP5, KIN, PCYT1A, WDR82, HNRNPL, PRIM1, HAUS4, IMPDH2, NIP7,
ILF3, RRP9, OSGEP, PCBP2, INTS4, DIMT1, RSL1D1, XRCC2, RPAP1, INTS2, GTF2B, UBE2T, ELL, CWC22, MTREX, KARS1, UNC119, ISCU, TINF2, COPZ1, DDX18, TIMM9, SNRNP25, CHMP4B, GAK,
HNRNPK, TANGO6, ACTL6A, POP4, TXNL4B, DBF4, TBCD, MAD2L2, TYMS, TRAPPC1, LSM4, RIC1, TTC27, TIMM23, RPP30, PYROXD1, PSMB1, CDT1, XRCC3, PDPK1, SF3B1, PRPF38B, SART3, AQR, FANCI,
TRAPPC8, LONP1, TONSL, CENPW, SLC35B1, TGFBR1, TOE1, COPS8, EXOSC2, TPT1, CDK2, WDR70, U2AF2, TOMM22, CIAO2B, NSA2, ATP2A2, UBA1, CENPN, ALG1, MFN2, GOLGA6A, RANGAP1, ELOB, DNM1L,
TRAPPC3, RPS24, MYC, ATP6AP1, DUT, DDX51, HNRNPH1, POP1, NUF2, SRP68, PLK4, NUBP2, EXOSC6, CENPE, CDK11A, EIF2B4, RBM14, CTCF, NGDN, RPL38, TSR1, KPNB1, NEDD1, EIF2S3, EIF1AD,
NAPA, EIF2B3, CTR9, GRPEL1, FNTB, NHP2, PPIL4, NAA38, NSF, LTV1, PPARG, MCM2, EPRS1, RPLP0, SNF8, PPP1R7, CHMP2A, CAPZB, RPA1, RABGGTA, FBXW11, EIF3I, RFWD3, SNAPC2, WDR3,
H2AC17, BCCIP, ADSL, SRBD1, MCM6, RPS27A, NOL9, MYH9, CHEK1, PRPF8, LARS1, PMPCA, DHX37, RFC4, RACGAP1, NOL7, GGTLC2, DDOST, SNRNP200, EIF2B2, HAUS1, CHAF1A, KRAS, GTF2H2, PPA1,
PFDN2, WDR7, ALDOA, SRSF7, BRF2, CDK9, MCM5, CAP1, GPN1, PSMD4, TRPM7, KIF18A, TPR, RPL13A, MED17, SCAP, RABGGTB, NOP14, DMAP1, PARL, COPA, RBX1, WARS1, TUBGCP3, SNW1,
XRCC5, EXOSC3, RPL28, SNRPD2, ABT1, SAMM50, ZNHIT2, RIOK2, RAC1, ATP1A1, MZT1, TIMM17A, SON, PSMD13, GPS1, POLR2I, PMF1, SEH1L, RPL27, TUT1, NUDT21, FARSA, RPL14, HJURP, ADAR,
CEBPZ, SDAD1, NUP93, WDR55, XAB2, GTF2H3, SNAPC1, NRF1, PSMD12, BUD23, HCFC1, STX4, SNAPC5, SMARCA5, SF3A2, SMC5, FDX2, TIMM44, RAD1, SNRPB, PWP2, TFIP11, AP2M1, EXOSC7, NRDE2,
CDC123, NUCLEOLIN, POLR1E, TFRC, PSMD14, TARS1, HSCB, GTF2H2C, SKP1, SUPV3L1, YJU2, HNRNPM, PPP1R11, MAT2A, NUP133, RPL18, CCT7, TOP1, BRIX1, PTPN11, TXNL4A, CHAF1B, NOL8, POLD3, RRM2,
H2BC9, URI1, PES1, MTOR, RUVBL1, ANKLE2, CHCHD4, SF3A1, POMP, NOC4L, RPS9, PSMB7, PPP1CB, DDX10, CCT2, ATP6V1E1, YBX1, DNAJC11, PSMB2, SLU7, RBM22, SNRNP70, CRCP, XRN2, TUBGCP6,
CFAP298, NOL6, CENPA, CPSF2, HAUS7, ING3, UBA6, EXOSC4, H2BC4, PPP1R12A, PNN, CHMP6, SNAPC4, VMA21, WDR12, POTEI, MVD, ANAPC2, TOPBP1, MED12, ZNG1C, NOC2L, ATR, ALG14, RPP14,
SAP18, PFDN6, TARDBP, RPS25, NPLOC4, ZCCHC9, PPP2R1A, COPE, WDR36, PREB, ELAC2, POLR1C, DR1, AAMP, RNF113A, SBNO1, UTP25, POLR2H, KCMF1, RFC2, ARHGAP11A, IK, POLR2L, RBM17, GINS4,
TEX10, NPM1, NVL, UTP11, GNL2, LIN52, EMC7, ATP6V1G1, LCE2A, DONSON, UTP20, DGCR8, PPP1R10, RFC3, EIF2B5, ATP6V1D, DDX5, KRR1, INTS5, GOSR2, TP53RK, ANAPC4, GRB7, TUBA1B, EIF2S1,
SSRP1, ALYREF, ETF1, NOTCH2NLA, FCF1, CHERP, POLR1A, HYPK, UPF1, RTEL1, RARS1, UBA2, ISY1, TXN, DHX16, MAX, TRMT5, AFG2A, RPP40, SEC23B, ISY1-RAB43, KANSL2, PPAN, RPL4, POLE2,
TUBGCP2, SYS1, INTS8, DNAJA3, NRBP1, SPCS3, CUL3, SCFD1, SAE1, COXFA4, RASA4, CRLS1, TSG101, GTF3C2, RRP1, RNF20, PRMT5, MRPL34, SKA1, TBC1D3F, BMS1, PHAX, TIMM29, DNAJC8, VIRMA,
SLC9B1, SEC61G, HINFP, GBF1, AFG2B, GOLGA6B, NOB1, SENP6, THOC5, BRD4, NDUFC2-KCTD14, PSMD1, RBBP6, NLE1, POLA2, GTF3C1, PPP1R8, CIAO1, RPAP2, HSD17B12, COPS6, DDX6, MED14, POP7, UBE2C,
CLNS1A, TAF10, C19orf53, RPL7L1, TRIM49D1, 729574, POLD2, POLA1, RNMT, SDE2, CCNH, DHFR2, NKAP, HAUS6, H3C14, PPIA, PLGLB2, UBB, BET1, INTS6, COPS4, ISG20L2, SMARCA4, THOC7, MASTL,
ACTR2, MYBBP1A, CPSF6, GEMIN4, POLR3F, DHX8, PWP1, YAE1, MED28, PDRG1, IDH3A, CDC45, AK6, STXBP3, TTK, ALG11, INTS7, POLE, CMPK1, USP17L5, RGP1, BUD31, ELP4, CHORDC1, PNPT1,
SPDL1, NELFB, MMS19, TAF1A, POLE3, EIF5A, RBM19, EXOSC8, USP37, TAF6, RMP64, PGD, PPP6R3, GARS1, PHF5A, LAGE3, TIMM10, GFPT1, H2AC6, ATXN10, MBTPS1, MAGOH, FANCD2, MT1E, RNPC3,
PLRG1, EIF3J, RPTOR, ATP6V1H, DDX55, RPS6, TFDP1, THOC3, MTBP, HNRNPU, ORC1, PSMC2, AHCTF1, FCGR1BP, ZWINT, CDC73, PTDSS1, HAUS2, LCE1A, GPKOW, CSTF3, PELP1, CCT5, POLR3C, NOP10,
NCAPG, MBTPS2, TNPO3, MED23, USPL1, SRFBP1, SLC7A6OS, DYNC1H1, TUBA1C, ZNG1A, NUP98, NDOR1, NOLC1, PMF1-BGLAP, ESF1, SMC6, TSEN54, CDCA8, ACTR6, EIF3G, BTAF1, CDC20, RPS2, KRTAP5-6, TP63,
NSMCE2, HDAC3, FNTA, BRF1, DCTN6, TMA16, ATP5PB, CDC5L, POLR3K, GEMIN5, VHL, URB1, TRAPPC2, NACA, ATP5MG, PIK3CA, DCTN5, ZNF207, TRRAP, NUP214, YKT6, GPN3, COX17, INTS3, ABCF1,
EIF3CL, SART1, TPRKB, KANSL1, UBE2L3, SMC2, TFAP4, PSMA4, CLSPN, MRGBP, RAE1, TIMELESS, PSG2, MCM3, ELP6, POLR1H, MED30, ZNF407, CCT4, GFER, HMGCR, TAF1D, WTAP, ZBTB17, SYNCRIP,
FCHO2, PSMG3, RAB6A, RPAP3, RFT1, TTC1, BRD2, NUP43, SMG6, RRP15, HSPA8, XRN1, GTF2F2, DCTN3, XPO1, SEM1, TOMM40, DPY30, STRAP, NDE1, METAP2, PSMC4, DHX38, PISD, SFPQ,
FXN, OIP5, MED22, RNGTT, GRHL2, DPH3, NOP9, C1D, STX18, GABPA, MEPCE, NAA10, MED27, ATP6V1F, PABPN1, CCDC12, PDCD7, ELP5, VDAC1, ANLN, RMP24, DNAAF10, DDX27, ELP1, SYF2,
DPAGT1, PGGT1B, RBM8A, THAP1, PELO, IFNL2, CSNK2B, HSPA13, E2F3, TIPIN, SMC4, GTF3C5, GMNN, U2SURP, RPL35, IARS2, SRPRA, TAF1B, SUPT4H1, KANSL3, RUMY4, SSX2, CACTIN, ALG13, PRPF6,
CTU1, RPLP1, MCM4, WDR5, LIN54, LIN9, SMARCE1, RPL35A, ICE1, HNRNPC, ATP5F1D, KPNA4, CCDC86, RPL22, RAD51D, AIFM1, GTF2F1, SRP9, BOP1, SPCS2, ARPC4, TRIM37, OAF, IDI1, MRPL23,
SRCAP, SKA2, ILF2, ZNF830, RPE, ZC3H8, H2BC6, DUXA, INTS15, ZMAT2, DDX41, TUBGCP5, SPDYE1, HAUS8, TCOF1, NUFIP1, HIKESHI, CDK4, NCAPH, SMARCB1, RBMX2, SMG5, NDUFAB1, FAM32A, KRTAP5-3,
PRAMEF6, NFYC, SRSF10, IFITM3, YJU2B, EXOSC5, SRSF6, ATRIP, NAA20, DHX33, H2BC21, RAB10, HAPSTR1, NUS1, RRP7A, SSB, UTP14A, EAPP, H2AC16, NDC80, EIF3C, NHLRC2, ZBTB11, PRAMEF5, SMC3,
PPP2R3C, PLA2G10, NXT1, NSMCE3, VPS53, MARS2, DCUN1D5, GTF3C4, NDUFB3, PTPA, H2AC14, LSM6, RNPS1, CENPL, EIF2S2, ZRSR2, MVK, ACLY, CDC6, MRPL41, GRWD1, MT1H, PSMD2, PTMA, SMG7,
GTF3A, PPP6C, ZNF431, DNAJC17, VMA22, NUP155, TMA7, MTO1, MRE11, UBE2D3, EIF1, LCE2D, UQCRQ, TTI2, H2BC11, PRPF39, GTF2H1, EFL1, HSPA5, POLQ, TRAPPC5, TTI1, TACC3, EIF2B1, UQCRFS1,
NCOA3, ELP2, OSBP, MMS22L, SUDS3, DCP2, ANAPC5, TRIM74, MIS12, CTNNBL1, FSAF1, GTF2A1, PPP1R15B, LCE2C, NOM1, BCL2L1, NFS1, THAP5, H2AC15, MED9, LETM1, PGAM4, POTEJ, RIMBP3B, TMEM242,
EPC1, TCEAL9, NUP35, JUNB, MCM9, GAPDH, RPS10, OPA1, LCE1F, L3MBTL1, NUP50, YTHDC1, MRPS21, SRPRB, DDA1, ERCC6-PGBD3, MRPS14, ELP3, KLF16, SASS6, H3-4, NOL12, CNOT1, CENPC, UFD1,
SHLD2, IPO13, NFYB, PPP4R2, UAP1, EIF5, DHPS, TAMM41, SHLD1, WDR73, TRAPPC11, DYNC2H1, RBMXL1, UBE3D, ARGLU1, TFAM, SNAP23, TM2D2, STAMBP, INO80, RPL10, DSN1, GEMIN7, GNL3L, SETD1A,
RWDD4, MRPL37, KRTAP21-1, SSBP1, PSMG2, MPHOSPH6, TRNAU1AP, GAR1, EIF3M, NOPCHAP1, GTSE1, RFC1, SLC30A9, UBAP1, RPF1, KRTAP4-11, PSG6, SPRTN, SRSF11, RTCB, HTATSF1, OLA1, NUP205, DIS3, FAM91A1,
ARL1, ENY2, THG1L, POTEG, METTL16, PCMTD1, TPX2, AFG3L2, SGO1, FAM133A, UPK3BL1, SLC4A7, PSMC1, UBE2V1, GINS3, LLPH, CGAS, MAGED4B, POLR1D, TAF12, COX19, SVBP, EYS, SNRNP48, TRIM29,
CTPS1, PAXBP1, ORC4, TMEM167A, BCLAF1, TBCE, MRPL45, CIAPIN1, UTP3, RRAGA, ZNF143, CPSF1, SMG1, DROSHA, MRPL17, MIX23, GART, MED10, LIMS3, ZBED11, HUS1, SKP2, RRP36, MED7, SLC39A7,
SCGB1C1, MIS18BP1, PAK2, AHCY, VPS13D, NUDC, SMNDC1, NMT1, ICE2, MCRS1, GSTA5, RHOQ, USP10, CBX3, EIF5AL1, WDHD1, ARHGEF7, NCKAP1, IREB2, CTU2, PRR13, MCMBP, SURF6, DCTN4, CCNL1,
H2AC20, VPS52, MRPL39, POLR3E, KRTAP19-6, CRCT1, ADSS2, CASTOR3P, PDE4DIP, INTS12, AATF, TFB2M, ZNF492, NOP53, RNASEK, CENPI, UBE2NL, THOC1, COX7B, GGTLC1, HEPN1, NAA25, TAF2, CCDC59, ZNF404,
LGALS9C, TMSB15A, ANAPC11, TAF5, BUB1, ANKMY2, TBP, SLX4, SRP14, EGR2, BUD13, COX6B1, H2AC18, BANP, CIMIP1, ATP5F1A, CNOT7, PRPF18, RPUSD4, RPN1, PCF11, CLTC, EXOC5, ATL2, H2BC18,
SFSWAP, DDX46, MRPL16, MED1, MRPS34, TNPO1, SLC3A2, LCE2B, ZNF705G, DNAJB6, SHQ1, BOLA3, RAD51B, ORC5, ARID2, FUBP1, KIF20A, ATP5F1C, CXXC1, LGALS7B, BTBD7, FANCL, UGT1A5, NXF2, ADAT3,
DDX24, ATP5PO, COX20, TOR1AIP2, ARHGEF5, H2AC12, ZNHIT6, TUBG2, CTDNEP1, MED21, ENO1, HUWE1, EEF1G, MRTO4, PPP3R1, MED26, MRPL18, FKBP1A, AIRIM, YY1, LUC7L2, RAMAC, RINT1, SUGT1, LIG4,
GTF3C3, HSP90B1, MCM10, BAZ1B, MRPL36, KRTAP9-4, TAF7, NSMCE4A, FOXM1, MRPL43, FAR2, NUP54, TRMT11, URM1, MTPAP, LILRA6, SUCLA2, EXOC7, RAD9A, FAAP20, EIF4G1, VPS16, ZCCHC7, KRTAP5-10, LRRC28,
TMX2, S100A7A, BTF3, PTPN23, LSM11, NAE1, SDHC, TRIM49, HNRNPA2B1, CD3D, NMD3, H2BC17, PDCD5, ATP5PF, GABPB1, CYP2C9, EFR3A, IGLON5, GTPBP10, ZBTB41, MLST8, RNF168, PMVK, ACIN1, BACC1,
TAF13, NUMA1, ZCRB1, ISCA2, TELO2, CCAR1, H2AJ, CDAN1, PRPF3, SLF1, ZNF335, TMEM54, INTS14, H2AC7, SLC25A5, SEC63, NPAT, TTF1, ARPP19, SLC7A6, CNTNAP3B, MRPS18B, INTS10, CFAP47, ISCA1,
SLIRP, RPL36AL, IMMT, RANBP3, H2BC8, CYFIP1, DNAJA1, CCNB1, GSAP, BUB1B, WBP1, MED8, VDAC2, RBM28, DEFB103A, DDX3X, TUFM, EIF4G2, RRAGC, EFHD2, LSG1, PDSS1, METTL17, MRPL20, SNRPC,
TRIM61, CMC2, AKIRIN2, PSMD7, MECOM, WDR48, RFPL2, UBA3, DDX52, RTF1, MRPL35, SLC2A1, TTC19, COG3, SLC7A1, MED20, DRD5, RGS13, ATAD5, OGDH, METTL15, OTOP1, NUP153, FAM185A, OXA1L,
ARF4, ARPC2, ATP5F1B, EXOC3, GOLT1B, RABL2A, METTL14, RPAIN, POLR2M, RABGEF1, PPP4R3A, BRAT1, EAF1, UQCR11, FDXR, UBE2H, CDCA5, WAC, TAF8, KRTAP4-2, EIF3E, CFAP20, RXRA, YME1L1, SLC39A10,
DCPH1, PGK1, E4F1, LMO7DN, POTEM, CEP290, LYPLAL1, LRRC37A3, DAP3, WDR74, TIPRL, ACAT2, SGF29, CALML6, RTRAF, E2F6, CPSF4, THOC6, H3C15, BCS1L, FBL, AZGP1, SNRNP40, ESCO2, PTK2,
CHMP7, FAM220A, NME8, DIP2B, JTB, PKM, FMC1-LUC7L2, KCNH5, HSPD1, GLMN, KRTAP12-4, CSTA, PSMG1, RICTOR, MRPS10, RBMS1, H3C11, RFPL4A, SUPT6H, ITM2B, PTPN12, CORO6, CDIN1, MRPL27, TUBA3D,
MYO9B, KLHL12, VTI1B, CYCS, ZNF593, TCEAL3, DDX59, CD177, CDIPT, KERA, GTF2IRD2B, RAD52, TIGD4, TRMT6, AURKA, FAM25A, POU5F1, HAPLN2, RCOR1, UQCRC2, EIF1AY, RPS29, SHOC2, CRIPTO, KRTAP10-9,
ELOF1, NARS2, MPV17L2, DPCD, FAM168A, WDR25, PARN, PSG11, LTF, C4BPA, KAT5, HMGA1, LSM14A, METAP1D, ADGRL4, TIMM22, RBBP8, DIDO1, UFC1, ZNHIT3, KDM1A, HEXIM1, ACTR3, EDC4, SFTPA1,
GOLGA8R, IQCB1, ANP32B, NKTR, MRPL28, NDUFB10, ZNF549, ZNF559, C12orf75, WAPL, CYP39A1, MRPL55, TCP10L2, QRSL1, KRTAP5-1, MRPL24, TIMM8A, GRK2, PCNP, SERBP1
